# E2F5 (DataSet_03_062)

Organism: Homo sapiens
Source: KnockTF
Method: differential expression after knockdown or knockout of a transcription factor or cofactor; direction is not given

Most changed genes, in the source's order (500):
AGR3, IFI44L, SAMD9, IFI27, SCUBE2, FGF13, IFI44, CMPK2, BST2, PSMB8, IFIT3, HERC5, PSMB9, IFIT1, CCDC83, ERRFI1, CRISP3, ABCA12, RLN2, DDX60, OAS2, UBE2L6, CEACAM6, SLC2A10, IFIT2,
ELAPOR1, ASCL1, SULF1, HMCN1, SPRR1B, S100P, DSCR8, KRT23, NMI, TRANK1, MUCL1, USP18, SHFL, NFKBIZ, KRT6A, CSTA, CALML5, NTN4, COL3A1, RTP4, AGR2, MX1, OAS1, PARP12, AKR1C3,
UBE2M, CDCA7L, SP110, UGDH, SH3BGRL, XAF1, UBE2E2, CAPN8, CLIC3, FHL1, IFITM1, LAMP3, GRB14, GALNT7, TFF3, ITM2A, PLCB4, TRIM16, CDH18, BLNK, H2BC4, TRIM22, CALCR, VAV3, ST6GALNAC2,
SLITRK6, FAS, CEACAM5, CAV1, MACC1, PARP9, ARRDC3, IFT70B, SCIN, SOX9, PRICKLE2, NUDT13, H4C8, FOXI1, LGALS3BP, CA2, ISG15, OAS3, IFIT5, KCNE4, COXFA4L3, PXDN, C6orf141, TAP1, SOX2,
BATF2, TPK1, PKIA, TMEM87B, H2BC17, LOXL1, HNRNPA1, GBP3, BAX, KLK11, CTSO, MBOAT1, RPS6KC1, SLC16A14, S100A14, MX2, UGT2B15, HERC6, PAPSS2, RIGI, TIMP2, NLRC5, H3C2, BMP5, CALB2,
TM4SF1, STAT1, ATP8B2, LOC100190986, IFI6, WIPI1, ABLIM1, KLF4, ADORA2B, CFAP44, GMPR, TMEM140, SLC7A11, DCP1B, NRIP1, ZNF251, SERPINA1, CYP1B1, GPT2, TNFSF10, VEGFC, CHAC1, IQCF2, RAMP3, PRORSD1P,
SLC39A7, CSGALNACT1, DLST, CCR3, PHGDH, BNIP3L, COL4A6, COL5A2, CD59, CPE, EPDR1, HLA-A, PLAT, PCDH8, SLPI, NELL2, DTX3L, HOMER1, AMIGO2, WDR5B, HLA-B, TAF1D, RNF149, SDR16C5, S100A2,
MTFMT, RDX, SDCBP, FAT1, CCDC68, COL9A3, UPK3A, IRF2, PIP5K1A, P2RY6, SYBU, FZD6, PSAT1, SP100, EIF4EBP1, FBXL5, ZP4, S100A16, HLA-C, PYGL, TMEM123, MAP4K3, CAPN2, IGF1R, H2AC6,
SGPP2, PABPN1, DDX60L, SNX8, GPR87, ZNF624, RBP7, FLT3, IL20, SAXO6, SASH1, STT3A, C14orf132, LXN, ZDHHC23, ARNT2, SH2D4A, RAB30, ZNF222, FILIP1L, APOD, ASNS, RSAD2, SETBP1, AIRE,
DYNLRB2, RAP2C, DPYD, TPPP3, GFRA1, NMU, B3GALNT1, PLCXD3, TAP2, CCL26, C3orf52, GCHFR, GAL, P2RX5, HS3ST3A1, SSC5D, ANXA1, TFF1, COL4A5, H2BC21, PLSCR1, ATP6V1A, LOC401052, SYTL1, ID2,
PDIK1L, DPY19L1P1, HCG4, GRAMD1C, FSIP1, PLAC1, SERPINA3, RSPH1, BACE2, VTCN1, MXI1, PLXNB3, SDC1, CTSH, PCP4, HTRA4, SPATA18, AP1S1, KCNC2, ATF4, MEGF6, RASSF1, PDZK1, CBS, PEX12,
CTHRC1, EML1, GLCE, IFI35, SLC1A1, BAMBI, PFKM, TIGD2, CEP63, TRIM21, TP53INP2, RND3, KRT3, MAP2, ADIPOR2, BBS12, ELOVL7, SRBD1, ZSWIM5, PKIB, HINT3, PSPH, C21orf91, EMILIN3, MALL,
DUSP10, CPVL, DRC7, CYFIP2, MVP, CASP7, CTRL, ZNF266, UBE2T, NBPF4, GOLPH3L, LOXL3, CD36, NECTIN3, EPRS1, PHOSPHO2, MAP3K14, SSTR4, CALCOCO1, CEBPE, WSB1, OPTN, ZG16B, IFIH1, IFT172,
LYSMD3, TMCO1, PARP14, NTM, CADPS2, DUOXA2, CHRNG, E2F5, WASF3, SLC6A9, DKK4, ASPDH, DNASE1L2, GNB4, LRG1, DUSP4, YPEL3, CTBS, ISG20, TTC7B, OPHN1, TMEM150C, OPRD1, PFKFB3, CDKN1A,
EFR3A, PPID, IFITM3, NUDT14, BMP4, H4C4, BAK1, LMTK3, IRF7, LOC148696, ZNF23, ZNF436, IGFBP6, SGMS1, NUCB2, EPHA4, MATCAP1, MMP26, RFPL3, TMEM50A, FAM171A1, CIRSR, HAPLN1, TNFRSF21, AREG,
CHCHD6, CD320, IKZF5, ZNFX1, MUC1, SMAD1, HOXA1, FAHD1, KRCC1, EGR3, TXNDC16, SLC37A3, TRPM2, SLC5A11, LOC155060, MEIS2, IFITM2, BEX2, CTSC, MMP7, TKT, CLDND2, APOL3, SEC24B, GPI,
CLCN6, BCAS3, DNAJC6, MAP4K2, SIGLEC15, MATN3, DHRS2, TTC36, ARMCX2, DDX4, SP6, EIF3I, CCDC77, KLF6, GJA8, TTC16, NINL, FOLR1, SHMT2, FOLR3, ACAP3, ATAD3C, PPM1B, SPRY2, TRPS1,
ARL15, GPRIN3, ZCCHC24, MFSD6, COBL, KRT80, MOV10, OXTR, AHCY, CCZ1, PELI3, ITGA6, EVL, GBP2, DUSP6, FEM1C, FERMT2, ROBO3, TYRP1, PADI3, TTC14, TSEN15, DHRS11, KIF3A, ZMAT1,
FSD1, RPL22L1, EPN3, PITPNB, PMAIP1, HPN, MBNL3, NR1D2, PATL2, LYAR, GARS1, ARID4A, USF1, MICB, CDC6, UBE2S, KLF10, MICAL1, CGA, CRLF3, AHSA1, TTC39C, CES1P1, THOP1, UMODL1-AS1,
UCN2, BATF, PLEKHF2, SIX6, SLK, ARSG, MLLT3, ENPP7, RIT1, ULBP2, STX12, GALK1, F9, P2RY4, RERG, DRAM1, ARRDC4, SLC44A3, PRELID3A, ZNF749, PDP1, ETAA1, PPP6R3, ADM, ZBTB26
